Set: Azithromycin (hydrate)_HOP62
Species: Homo sapiens
Database: Harmonizome dataset Tahoe Therapeutics Tahoe 100M Perturbation Atlas
Description: Azithromycin (hydrate) perturbation in HOP62 cell line (Tahoe Therapeutics)
Set type: drug perturbation
Association: gene-drug perturbation associations by differential expression of gene following drug perturbation
Measurement: gene expression by RNA-seq

Increased expression (100):
- CD44 (CD44 molecule (IN blood group))
- PLOD2 (procollagen-lysine,2-oxoglutarate 5-dioxygenase 2)
- HSP90AB1 (heat shock protein 90 alpha family class B member 1)
- DCBLD2 (discoidin, CUB and LCCL domain containing 2)
- HSP90AA1 (heat shock protein 90 alpha family class A member 1)
- ENO1 (enolase 1)
- HMGA2 (high mobility group AT-hook 2)
- UACA (uveal autoantigen with coiled-coil domains and ankyrin repeats)
- ITGA2 (integrin subunit alpha 2)
- RFX8 (regulatory factor X8)
- STC1 (stanniocalcin 1)
- SIPA1L1 (signal induced proliferation associated 1 like 1)
- CDCP1 (CUB domain containing protein 1)
- ITGA3 (integrin subunit alpha 3)
- KPNA4 (karyopherin subunit alpha 4)
- PITPNC1 (phosphatidylinositol transfer protein cytoplasmic 1)
- ZBTB38 (zinc finger and BTB domain containing 38)
- AKAP12 (A-kinase anchoring protein 12)
- HSP90B1 (heat shock protein 90 beta family member 1)
- IGFBP3 (insulin like growth factor binding protein 3)
- BICD1 (BICD cargo adaptor 1)
- AXL (AXL receptor tyrosine kinase)
- WWTR1 (WW domain containing transcription regulator 1)
- GRAMD1B (GRAM domain containing 1B)
- MAP1B (microtubule associated protein 1B)
- RAI14 (retinoic acid induced 14)
- VCL (vinculin)
- PPFIBP1 (PPFIB scaffold protein 1)
- ENPP1 (ectonucleotide pyrophosphatase/phosphodiesterase 1)
- MSN (moesin)
- DOCK5 (dedicator of cytokinesis 5)
- LRRFIP1 (LRR binding FLII interacting protein 1)
- BPTF (bromodomain PHD finger transcription factor)
- PRKDC (protein kinase, DNA-activated, catalytic subunit)
- ZNF638 (zinc finger protein 638)
- CLIC4 (CLIC family member 4)
- KTN1 (kinectin 1)
- VIM (vimentin)
- TPM4 (tropomyosin 4)
- WWOX (WW domain containing oxidoreductase)
- SYNE2 (spectrin repeat containing nuclear envelope protein 2)
- RRM2 (ribonucleotide reductase regulatory subunit M2)
- VMP1 (vacuole membrane protein 1)
- MAP4K4 (mitogen-activated protein kinase kinase kinase kinase 4)
- DNMBP (dynamin binding protein)
- TOP2A (DNA topoisomerase II alpha)
- CAPRIN2 (caprin family member 2)
- CRIM1 (cysteine rich transmembrane BMP regulator 1)
- RPS2 (ribosomal protein S2)
- H1-2 (H1.2 linker histone, cluster member)
- PMEPA1 (prostate transmembrane protein, androgen induced 1)
- LDHA (lactate dehydrogenase A)
- CAPN2 (calpain 2)
- FOSL1 (FOS like 1, AP-1 transcription factor subunit)
- SH3KBP1 (SH3 domain containing kinase binding protein 1)
- STAT3 (signal transducer and activator of transcription 3)
- EXT1 (exostosin glycosyltransferase 1)
- NAV1 (neuron navigator 1)
- TM4SF1 (transmembrane 4 L six family member 1)
- NECTIN2 (nectin cell adhesion molecule 2)
- VEGFC (vascular endothelial growth factor C)
- JAG1 (jagged canonical Notch ligand 1)
- ATP2B4 (ATPase plasma membrane Ca2+ transporting 4)
- CLMP (CXADR like cell adhesion molecule)
- LAMB3 (laminin subunit beta 3)
- GOLGB1 (golgin B1)
- ANXA5 (annexin A5)
- AHNAK (AHNAK nucleoprotein)
- HNRNPU (heterogeneous nuclear ribonucleoprotein U)
- CTNNA1 (catenin alpha 1)
- MYO10 (myosin X)
- HSPA8 (heat shock protein family A (Hsp70) member 8)
- SVIL (supervillin)
- DSPP (dentin sialophosphoprotein)
- NFE2L1 (NFE2 like bZIP transcription factor 1)
- NRDC (nardilysin convertase)
- MYO9B (myosin IXB)
- MARK4 (microtubule affinity regulating kinase 4)
- ERC2 (ELKS/RAB6-interacting/CAST family member 2)
- TPM3 (tropomyosin 3)
- TPR (translocated promoter region, nuclear basket protein)
- RASSF8 (Ras association domain family member 8)
- FAF1 (Fas associated factor 1)
- SMAD3 (SMAD family member 3)
- ADAM19 (ADAM metallopeptidase domain 19)
- BNIP3 (BCL2 interacting protein 3)
- CD82 (CD82 molecule)
- CENPF (centromere protein F)
- TGM2 (transglutaminase 2)
- DCBLD1 (discoidin, CUB and LCCL domain containing 1)
- ANXA2 (annexin A2)
- SPRED2 (sprouty related EVH1 domain containing 2)
- ECE1 (endothelin converting enzyme 1)
- RPS12 (ribosomal protein S12)
- MKI67 (marker of proliferation Ki-67)
- SET (SET nuclear proto-oncogene)
- AKAP9 (A-kinase anchoring protein 9)
- BZW1 (basic leucine zipper and W2 domains 1)
- MPRIP (myosin phosphatase Rho interacting protein)
- DEK (DEK proto-oncogene)

Decreased expression (100):
- KCNMA1 (potassium calcium-activated channel subfamily M alpha 1)
- CDH13 (cadherin 13)
- COL5A1 (collagen type V alpha 1 chain)
- TMSB10 (thymosin beta 10)
- FN1 (fibronectin 1)
- FNDC3B (fibronectin type III domain containing 3B)
- HSPA5 (heat shock protein family A (Hsp70) member 5)
- PABPC1 (poly(A) binding protein cytoplasmic 1)
- SPARC (secreted protein acidic and cysteine rich)
- BCAT1 (branched chain amino acid transaminase 1)
- CXCL8 (C-X-C motif chemokine ligand 8)
- APBB2 (amyloid beta precursor protein binding family B member 2)
- GRB10 (growth factor receptor bound protein 10)
- RBPJ (recombination signal binding protein for immunoglobulin kappa J region)
- PDE10A (phosphodiesterase 10A)
- COL6A1 (collagen type VI alpha 1 chain)
- SDK1 (sidekick cell adhesion molecule 1)
- PTMA (prothymosin alpha)
- IGF2 (insulin like growth factor 2)
- CD109 (CD109 molecule)
- COL6A2 (collagen type VI alpha 2 chain)
- MT2A (metallothionein 2A)
- ASPH (aspartate beta-hydroxylase)
- RBMS3 (RNA binding motif single stranded interacting protein 3)
- MAML3 (mastermind like transcriptional coactivator 3)
- TRIO (trio Rho guanine nucleotide exchange factor)
- NAMPT (nicotinamide phosphoribosyltransferase)
- FAM13A (family with sequence similarity 13 member A)
- NDRG1 (N-myc downstream regulated 1)
- TGFBI (transforming growth factor beta induced)
- SERPINE1 (serpin family E member 1)
- SUPT3H (SPT3 homolog, SAGA and STAGA complex component)
- USP3 (ubiquitin specific peptidase 3)
- COL7A1 (collagen type VII alpha 1 chain)
- RUNX1 (RUNX family transcription factor 1)
- ZNF292 (zinc finger protein 292)
- LOX (lysyl oxidase)
- GAPDH (glyceraldehyde-3-phosphate dehydrogenase)
- FLNA (filamin A)
- PCBP3 (poly(rC) binding protein 3)
- ELL2 (elongation factor for RNA polymerase II 2)
- HELZ (helicase with zinc finger)
- ARF4 (ARF GTPase 4)
- INSIG2 (insulin induced gene 2)
- COPA (coat protein complex I subunit alpha)
- SOX5 (SRY-box transcription factor 5)
- SBF2 (SET binding factor 2)
- PGK1 (phosphoglycerate kinase 1)
- TENM2 (teneurin transmembrane protein 2)
- LIMCH1 (LIM and calponin homology domains 1)
- ADAM9 (ADAM metallopeptidase domain 9)
- COL6A3 (collagen type VI alpha 3 chain)
- UBR5 (ubiquitin protein ligase E3 component n-recognin 5)
- GLS2 (glutaminase 2)
- RASA3 (RAS p21 protein activator 3)
- WSB1 (WD repeat and SOCS box containing 1)
- ERO1A (endoplasmic reticulum oxidoreductase 1 alpha)
- FOSB (FosB proto-oncogene, AP-1 transcription factor subunit)
- WDR45B (WD repeat domain 45B)
- HDLBP (high density lipoprotein binding protein)
- ADM (adrenomedullin)
- KHDRBS3 (KH RNA binding domain containing, signal transduction associated 3)
- RLF (RLF zinc finger)
- SAR1A (secretion associated Ras related GTPase 1A)
- FLNB (filamin B)
- SLC6A6 (solute carrier family 6 member 6)
- OGA (O-GlcNAcase)
- HPCAL1 (hippocalcin like 1)
- UBR4 (ubiquitin protein ligase E3 component n-recognin 4)
- CADM1 (cell adhesion molecule 1)
- MORF4L2 (mortality factor 4 like 2)
- UBE2E2 (ubiquitin conjugating enzyme E2 E2)
- ADARB1 (adenosine deaminase RNA specific B1)
- ZFAND3 (zinc finger AN1-type containing 3)
- FMN1 (formin 1)
- RPS19 (ribosomal protein S19)
- SEC24D (SEC24 homolog D, COPII component)
- IGF1R (insulin like growth factor 1 receptor)
- FTL (ferritin light chain)
- ITPR1 (inositol 1,4,5-trisphosphate receptor type 1)
- LCORL (ligand dependent nuclear receptor corepressor like)
- SPOCK1 (SPARC (osteonectin), cwcv and kazal like domains proteoglycan 1)
- JARID2 (jumonji and AT-rich interaction domain containing 2)
- IER3 (immediate early response 3)
- FAM162A (family with sequence similarity 162 member A)
- NGLY1 (N-glycanase 1)
- P4HB (prolyl 4-hydroxylase subunit beta)
- THBS1 (thrombospondin 1)
- TMEM263 (transmembrane protein 263)
- TMEM165 (transmembrane protein 165)
- HUWE1 (HECT, UBA and WWE domain containing E3 ubiquitin protein ligase 1)
- FSTL1 (follistatin like 1)
- TRPS1 (transcriptional repressor GATA binding 1)
- TFG (trafficking from ER to golgi regulator)
- QKI (QKI, KH domain containing RNA binding)
- ATXN1 (ataxin 1)
- COPB2 (coat protein complex I subunit beta 2)
- HOOK2 (hook microtubule tethering protein 2)
- HNRNPA2B1 (heterogeneous nuclear ribonucleoprotein A2/B1)
- TNNC1 (troponin C1, slow skeletal and cardiac type)
